Gene set: Verteporfin_A-427
Species: Homo sapiens
Database: Harmonizome dataset Tahoe Therapeutics Tahoe 100M Perturbation Atlas
Description: Verteporfin perturbation in A-427 cell line (Tahoe Therapeutics)
Set type: drug perturbation
Association: gene-drug perturbation associations by differential expression of gene following drug perturbation
Measurement: gene expression by RNA-seq

Increased expression (100):
AREG OLR1 KIF5B MKI67 CENPF EDN1 BIRC3 CUBN DCBLD2 ERRFI1 SMC4 PDK4 MTAP TOP2A NPM1 EZR KLF6 EIF3A ALDH1A1 GOLGB1 DLGAP1 RPS7 SPTBN1 HMGB2 RBM25
ATP11A ANP32E BOD1L1 HADHA TXNRD1 ATRX NARS1 ZBTB20 ANXA1 AP2B1 SET EEF1A1 DDX27 EPRS1 DSPP INCENP CEP95 KIF11 HSPA4 EGR1 PCDH7 ZNF146 EIF4G1 AFG3L2 DKC1
HELB XPC OS9 SCLT1 TIMELESS PPFIA1 NUSAP1 TRPC1 SGCZ CENPE EEF1G BRD8 GASK1B PEG10 ACIN1 DLGAP5 CCDC88A SSB H1-4 NACA NCEH1 TPM3 HNRNPU SMC3 KTN1
CDCA2 TIGAR CLDN1 AKAP12 TUBGCP3 RAB5B NLN TPX2 PCBP1 CEP70 SCAMP1 NR5A2 NDC80 CIP2A ARL6IP1 PEX13 CDCA7L SACS PDE4B SMC1A CKAP5 SINHCAF CCDC47 AATF NR2F1

Decreased expression (100):
GAPDH TMSB10 VIM NLGN1 JMJD1C SEMA3A PABPC1 MGAT4C USP34 ROBO2 SMURF2 SCD FTL ZFAND3 VMP1 NDUFV2 ACTG1 POTEF RERE NF1 ERC1 DIP2B CELF2 ERO1A PPP6R3
LRPPRC TPI1 SETD5 NAP1L1 STARD4 ERBIN MMP12 NHSL1 TUBA1B TRIO BIRC6 ATP5F1B GSK3B PTMA KCNQ5 RASAL2 TBL1XR1 PCBP2 ZSWIM6 RPL35A TPT1 MYL12B IGF2BP3 YAP1 RPL19
IMMP2L TFG FBXO11 MARCHF6 SERPINB2 RPLP2 RTN4 HSP90B1 KDM3A ARID1B WAC CNOT2 CARD16 RPS23 HERC4 GARS1 PUM2 SLC38A1 FNDC3B MEMO1 MED13L UBC XPO1 SYT1 LPP
DTNA RPS15 GPHN HSPB1 EIF4A1 MLLT10 RPL8 DYRK1A HSPA9 ADGRG6 U2SURP ANKRD28 PGK1 UBE2E2 RICTOR ARB2A CAMKMT SLC38A2 ARID4B HSP90AA1 CALR PICALM HMGA2 DPYD CCNL1
